Organism: Mus musculus
Source: Enrichr library RNAseq Automatic GEO Signatures Mouse
Set type: genes differentially expressed between conditions of a GEO RNA-seq study

Up-regulated or higher (250):
2310061I04Rik, A530016L24Rik, Aars1, Acot2, Acsl6, Adss1, Aen, Aldh18a1, Aldh1l2, Angptl6, Ank, Arhgef2, Asb10, Asns, Atf4, Atf5, Atf6, Avil, Avpi1, B4galnt2, BC002163, BC022687, Bcat1, Bckdhb, Bdh1,
Bex1, Blvrb, Bri3bp, Ca6, Cars1, Cbx4, Ccdc107, Cd63, Cdc34, Cdk2ap2, Cdkn1a, Cdkn1c, Cdsn, Cebpb, Cebpg, Chac1, Chchd10, Chchd4, Ciao2b, Cited1, Clec16a, Clvs1, Cnn2, Cntnap3, Comtd1,
Coq5, Cox6a1, Cpeb1, Cpne1, Cth, Ctnnbip1, Cx3cl1, Cyb5r1, Cyb5r2, Ddit3, Dennd4a, Dnaja3, Eif3c, Eif4ebp1, Elavl3, Entrep2, Epha4, Eprs1, Extl1, Fads3, Fibcd1, Fndc3c1, Fnip2, Fxr2, Gabrb3,
Gadd45a, Gars1, Gcat, Gch1, Gdf15, Gja4, Gm10163, GM10849, Gm11992, Gm27029, Gm28661, Gm3002, Gm3239, Gm3558, Gm3667, Gm4366, Gm6644, Gm826, Gm8281, Gm9531, Gm9794, Got1, Gpr132, Gpt2, Gsto1,
Gtf2h4, H2-Q2, H2-T22, Hax1, Herpud1, Hhatl, Hmga1, Hmox1, Hrk, Hspa9, Hspb2, Hspbap1, Iah1, Iars1, Ift43, Irx5, Irx6, Bri3, Jdp2, Kcmf1, Kcnj4, Klf14, Klf15, Krt18, Lactb,
Lamtor2, Lonp1, Mafg, Mapk4, Mars1, Mcrip2, Mib2, Mid1ip1, Mpi, Mrpl34, Mrpl9, Mrps18b, Mrps24, Mt2, Mthfd2, Mybphl, Myo16, Nars1, Ndufa12, Ndufa8, Ndufb10, Ndufb6, Ndufb9, Ndufs6, Ndufs7,
Nfil3, Nfu1, Niban1, Npm3, Nppa, Nppb, Nr1d1, Nupr1, Nyap1, Oaf, Ostn, Otub2, P2rx3, Pard6a, Pawr, Pck2, Phf10, Phgdh, Pim1, Rbp4, Ppargc1b, Ppp1r15a, Prkce, Psat1, Psmb5,
Psph, Lars1, Pycr1, Rab39b, Reep6, Renbp, Rhbdd1, Rims2, Rims3, RP23-145I16.3, RP23-325D10.3, Rpl12, Rpl17-ps8, Rps2, Rps6ka2, Rps8-ps1, Rrad, Rrp12, Rrs1, Sars1, Scn1b, Sco2, Scpep1, Sdf2l1, Selenos,
Sesn2, Shmt2, Siah2, Slc1a4, Slc25a33, Slc35d3, Slc3a2, Slc6a9, Slc7a11, Slc7a1, Slc7a3, Slc7a5, Soat2, Sobp, Sost, Srm, Stard5, Stc2, Steap1, Stk40, Tars1, Tbcb, Tesc, Thbs4, Tigar, Timm13,
Timm23, Tmem160, Tmem38b, Tnfrsf12a, Trib3, Trim54, Trim66, Trmt61a, Tuba4a, Tubb3, Txlnb, Uap1l1, Uqcrq, Utp4, Vat1, Vcf1, Vmn2r3, Wars1, Xpot, Yars1, Ybx3, Zbtb7b, Zfp263, Zfp771

Down-regulated or lower (250):
AI607873, Lcp1, Gm5537, Itgbl1, Pcdh18, Plxdc2, Exoc6b, Gm15280, Cox4i2, Kcne4, Proser2, Itih3, Rnasel, Atosa, Maob, Col15a1, Prrg3, Clec1a, Dgkk, Btnl9, Parp9, Ganc, Fmn1, Lsp1, Gpr65,
Adcy7, Pcdh17, Olfm1, Igsf1, Eno1, Fcer1g, Clec12a, Ankrd45, Eno1b, Stab2, Kcne1, Gadl1, Ankrd37, Acvrl1, Bnip3, Apln, Epm2a, Defb7, Fmo2, Meox2, Ms4a4a, Pgk1, Slc38a5, Sh2d4a, Cfi,
Rinl, Cldn15, Col1a2, C3, S100a16, Arhgap36, Mif, Pabpc5, Col6a5, Adam23, Rasgrp3, Mgll, Apob, Pgm2l1, Dtx3l, Srl, Gm3650, Atp7b, Shfl, Bcas1, Col11a1, Tll1, Fabp4, RP24-560O24.2, Pdzd2,
Aldoa, Pkm, Peg10, Trf, Vgll3, Hk2, Cdh20, Gm8113, Sh3gl3, Pik3cg, Lsamp, Ky, Dab2, Gm42927, Prdm1, Cyp2d22, Ephb1, Itga2, Aqp4, Kbtbd11, Narf, Ddc, St8sia4, Adad1, Pgm2,
Plau, Adam12, Mmp16, A730049H05Rik, Mrc1, Ints6l, Itga4, Muc16, Aplnr, Rlf, Cldn5, Six6, Thsd7a, Plod2, Cfap20dc, Pycard, Inpp5d, Adamts5, Gna14, Cd34, Ms4a6b, Coxfa4l2, Pcna-ps2, Col6a6, Slc25a53,
Pfkl, Rem1, Tmem196, Ftcd, Ak4, Tmem45a, Cavin3, Igfbp2, Kbtbd13, Ifit2, Nrap, Nos2, Prelid2, Lox, Irf8, Gimap4, Plekha2, Gm15443, Loxl2, Adamts4, Etl4, Cpq, Pde2a, Adamts2, Mxi1,
Nts, Pid1, Rnf17, Tnfaip3, Trib2, L1td1, Itga8, Tecta, Cabcoco1, Scn7a, Sema5a, Cx3cr1, Zfp949, Ptger3, Slc23a3, Shox2, Egln1, Slc16a3, Dhdh, Piezo2, Pdk1, Tex11, Gask1b, Pcdh12, Apbb1ip,
Fam162a, Ldha, Tpi1, Aim2, 1110002E22Rik, Igsf10, Clec4a1, Flt4, Pon3, BC026585, Mgarp, Tnxb, Spata31f1c, Nalcn, Gipr, Rgs11, Bcl6b, Slitrk5, Slc2a3, Pdgfb, Aldoc, Tex21, F13a1, Ccdc3, Lrrtm1,
Rnf145, Col14a1, Gabra4, Abhd18, Lama2, Eef1a2, Ticam2, P4ha1, Gm21596, Pcdh1, Caps2, Abca9, Cd33, Ifi203, Gm2a, Gck, Fndc1, Thrb, Raph1, Map2k1, Bnip3l, Gatm, Slitrk6, RP23-74O12.8, Ifi204,
Zfp267, Prnd, Trim25, Gm10600, Serpinb6b, Tcim, Zim1, Tgm3, Tlr2, Rsad2, Tspyl5, Ppp1r3g, Kank4, Efna5, Tlr5, Grhpr, Higd1a, Igfbp3, Lrp13, Ighm, Lrtm1, Atf7ip, Pygl, Chmp4c, Ankzf1

Set: Hif1A Mutant E12 Hearts GSE61209 1
Study: GSE61209
